Set: ofloxacin-2302
Species: Homo sapiens
Database: Harmonizome dataset CMAP Signatures of Differentially Expressed Genes for Small Molecules
Set type: small molecule perturbation
Association: gene-small molecule associations by differential expression of gene following small molecule perturbation
Measurement: gene expression by microarray

Increased expression (99):
- COL6A1 (collagen type VI alpha 1 chain)
- DYRK1B (dual specificity tyrosine phosphorylation regulated kinase 1B)
- TBXA2R (thromboxane A2 receptor)
- OXCT2 (3-oxoacid CoA-transferase 2)
- LRRC61 (leucine rich repeat containing 61)
- IL23A (interleukin 23 subunit alpha)
- FUT3 (fucosyltransferase 3 (Lewis blood group))
- PCSK2 (proprotein convertase subtilisin/kexin type 2)
- RHBDD3 (rhomboid domain containing 3)
- GABRB2 (gamma-aminobutyric acid type A receptor subunit beta2)
- ZNF350 (zinc finger protein 350)
- CA10 (carbonic anhydrase 10 (inactive))
- SRRT (serrate, RNA effector molecule)
- RAPGEF5 (Rap guanine nucleotide exchange factor 5)
- RMND5A (required for meiotic nuclear division 5 homolog A)
- CXCR4 (C-X-C motif chemokine receptor 4)
- NFKB2 (nuclear factor kappa B subunit 2)
- KRT83 (keratin 83)
- FRMD1 (FERM domain containing 1)
- EXOSC1 (exosome component 1)
- ADD2 (adducin 2)
- ZCCHC4 (zinc finger CCHC-type containing 4)
- PSG3 (pregnancy specific beta-1-glycoprotein 3)
- TSC22D4 (TSC22 domain family member 4)
- ZFP36L2 (ZFP36 like 2 zinc finger CCCH-type)
- ARHGAP33 (Rho GTPase activating protein 33)
- PYY (peptide YY)
- CD53 (CD53 molecule)
- CLCF1 (cardiotrophin like cytokine factor 1)
- SGCD (sarcoglycan delta)
- KREMEN2 (kringle containing transmembrane protein 2)
- FZR1 (fizzy and cell division cycle 20 related 1)
- LAMB4 (laminin subunit beta 4)
- REC8 (REC8 meiotic cohesin complex component)
- HRH2 (histamine receptor H2)
- AHNAK2 (AHNAK nucleoprotein 2)
- RNASE2 (ribonuclease A family member 2)
- C22orf46P (chromosome 22 open reading frame 46, pseudogene)
- ZZEF1 (zinc finger ZZ-type and EF-hand domain containing 1)
- SLC6A8 (solute carrier family 6 member 8)
- MAFF (MAF bZIP transcription factor F)
- CD82 (CD82 molecule)
- RFPL1S (RFPL1 antisense RNA 1)
- GFOD3P (Gfo/Idh/MocA-like oxidoreductase domain containing 3, pseudogene)
- STK17A (serine/threonine kinase 17a)
- VPS13B (vacuolar protein sorting 13 homolog B)
- TMEM212 (transmembrane protein 212)
- NR6A1 (nuclear receptor subfamily 6 group A member 1)
- IRS4 (insulin receptor substrate 4)
- CAVIN1 (caveolae associated protein 1)
- KRT15 (keratin 15)
- IDUA (alpha-L-iduronidase)
- FBXW4P1 (F-box and WD repeat domain containing 4 pseudogene 1)
- TLN1 (talin 1)
- NOX1 (NADPH oxidase 1)
- TCL6 (T cell leukemia/lymphoma 6)
- WNT2B (Wnt family member 2B)
- BHLHE41 (basic helix-loop-helix family member e41)
- VAMP2 (vesicle associated membrane protein 2)
- PPP2R5B (protein phosphatase 2 regulatory subunit B'beta)
- VCX2 (variable charge X-linked 2)
- BLTP3B (bridge-like lipid transfer protein family member 3B)
- PCDH1 (protocadherin 1)
- DNAH9 (dynein axonemal heavy chain 9)
- LOC729164
- ARC (activity regulated cytoskeleton associated protein)
- LMTK1 (lemur tail kinase 1)
- FUT2 (fucosyltransferase 2 (H blood group))
- TOP3B (DNA topoisomerase III beta)
- ALDOB (aldolase, fructose-bisphosphate B)
- FOXN3 (forkhead box N3)
- GUK1 (guanylate kinase 1)
- ITGB3 (integrin subunit beta 3)
- AKAP13 (A-kinase anchoring protein 13)
- JAK3 (Janus kinase 3)
- ALOX5 (arachidonate 5-lipoxygenase)
- CDH2 (cadherin 2)
- CASP10 (caspase 10)
- AK1 (adenylate kinase 1)
- FAM76A (family with sequence similarity 76 member A)
- CYLD (CYLD lysine 63 deubiquitinase)
- NFATC3 (nuclear factor of activated T cells 3)
- ATP1A2 (ATPase Na+/K+ transporting subunit alpha 2)
- SNCAIP (synuclein alpha interacting protein)
- ITIH5 (inter-alpha-trypsin inhibitor heavy chain 5)
- PIP5K1A (phosphatidylinositol-4-phosphate 5-kinase type 1 alpha)
- KDR (kinase insert domain receptor)
- NALF1 (NALCN channel auxiliary factor 1)
- PPP2R1B (protein phosphatase 2 scaffold subunit Abeta)
- AIRE (autoimmune regulator)
- DNAH17 (dynein axonemal heavy chain 17)
- SARDH (sarcosine dehydrogenase)
- TTLL1 (TTL family tubulin polyglutamylase complex subunit L1)
- ABCA7 (ATP binding cassette subfamily A member 7)
- KCNJ5 (potassium inwardly rectifying channel subfamily J member 5)
- SLC17A6 (solute carrier family 17 member 6)
- DOC2A (double C2 domain alpha)
- TRAIP (TRAF interacting protein)
- IGHMBP2 (immunoglobulin mu DNA binding protein 2)

Decreased expression (96):
A4GALT, ABHD17B, ACSL4, ADGRE5, ADM, ARHGDIB, ASAP1-IT1, BCL11B, BMP4, BTBD8, CA5BP1, CCNK, CES3, CHKB, CIDEC, CLCN6, DENND2B, DUSP2, EDEM1, EEF2KMT, EHMT1, ELOVL4, ENTREP1, ERN2, ERO1A,
ESRP2, ETNK2, F3, FANCC, FBXO2, FBXW7, GNA13, GNG4, GPATCH2L, H2BC10, HERC6, HLA-DMA, HLCS, HP1BP3, HTR1E, IQSEC2, KCNN4, KEL, KIAA0319L, KIFAP3, LIG4, LMO2, LOC202181, LOC390998, LRCH1,
MAGEB2, MAPK12, MATK, NFKBIL1, NT5E, OLFML2A, OSMR, PALM, PCOTH, PIK3R2, PIM2, PLEKHO2, POLL, PRRG4, PTPRS, R3HCC1L, RAB3A, RAB3D, RCBTB2, RIBC2, RNF170, RNPEPL1, SAYSD1, SCUBE2, SEMA4D,
SH2B3, SIGLEC15, SLC16A6, SLC20A2, SLIT2, SLN, SP1, TCTN2, TFAP4, TLR2, TRIM25, TRIM68, TUBA3C, UGGT2, VPS9D1, ZNF16, ZNF227, ZNF365, ZNF480, ZNF506, ZNF586
